Gene list: Genes Down-Regulated In Amyotrophic Lateral Sclerosis Markers In Human Cervical Cord GSE26927
Species: Homo sapiens
Database: Enrichr library HDSigDB Human 2021
Study: GSE26927
Set type: gene signatures collected for Huntington's disease research
Resource: https://www.hdinhd.org/

Genes (260):
KIAA1755, AHCYL2, LRCH2, SALL3, PSME3IP1, HIBCH, ZNF112, LRP4, UBE2L5, LMO3, ZNF32, PCMTD2, SHROOM2, H4C4, OLIG2, FZD9, HOXB2, GATM, PHYHIPL, RND2, FBXL20, CD226, ATP1A2, ABAT, RPS21,
GJB2, TBCK, ACY3, LIN7C, FMC1-LUC7L2, TFDP1, NLGN3, TASOR, VIPR2, THRA, POLR3B, H4C8, SLC27A5, HES5, COL9A1, UBB, BBS10, WASHC5, PIGF, CDC50B, VIPAS39, PGRMC2, PPA1, CCN3, CIPC,
SNX15, PLD5, DCLRE1A, POP5, TSC1, USE1, HBD, GABARAPL2, CDIP1, MRPL18, RERGL, LYRM2, CA2, CLDND2, IPO5, SERTAD4, ERBB3, UQCR10, TIMM21, THAP2, CENPS, TCAIM, CXCL1, RGCC, CRTAC1,
DIXDC1, MRPL48, PIH1D1, ARPIN, RTL6, H2BC5, CLDN10, GAS1, CPQ, METTL4, MRAS, SGCB, POU3F2, PNMT, ZFP3, DAD1, CSTF2T, PTPRK, CYP26B1, WASF3, TBC1D20, ANKRD46, BRK1, CENPS-CORT, WDCP,
NDUFB3, RBM4B, TMEM100, SAP130, PHPT1, VPS72, MORC4, IL17RB, PDGFRA, ISOC1, KCNK12, PMEPA1, NWD1, TRIM13, KBTBD3, GPR137B, SOWAHA, LDLRAD4, SGCE, PCDH9, COG4, STIMATE, PRDX2, HSD17B6, H4C3,
KLHL3, STEEP1, PLIN1, PIN4, THYN1, FXYD1, MLYCD, TPD52, H4C9, CCT5, NAPEPLD, H4C5, PLPP3, TM7SF2, CLEC11A, SLC1A2, SLC6A1, BRD7, TFDP3, SOX21, RAD51C, CXCL3, SLC25A48, VMA12, PHACTR2,
APBA2, MFF, MAPDA, H4C12, IVNS1ABP, RAB9A, ABCA8, LHPP, PSMA2, DYNLRB1, H4C11, DUT, GPM6B, SHC4, ATPAF1, CNTFR, HIKESHI, ETNPPL, HCAR1, UBE2L3, PPM1D, H4C6, LRRN1, H4C14, NDUFA6,
ALG11, PPP1R3C, DMRT2, BRPF3, EXT2, ADAMTSL3, PDZRN4, RIDA, FAM180A, AJAP1, MTARC1, RWDD3, RPL28, TMEM121, CCDC121, GSN, DEFA5, ECH1, LPAR1, CYP39A1, BCCIP, GPR142, UQCR11, NCAM2, IP6K2,
MYBPC1, EID1, WDR35, RPP25L, COMT, PCBD1, AHSP, EMILIN3, NACA, PAIP2, YPEL1, PON2, IL20RA, MGP, MRPL27, H4C1, SLCO1A2, HBB, PDZD2, COX20, POLR2L, LY6G5C, CYP2J2, CCT4, RSBN1L,
CYP2U1, CRIPT, CTDSPL, SPCS3, BNIP3, GAB1, FMC1, H4C15, CXCL2, RFTN2, RPRD1A, CA1, RBM15B, VKORC1L1, CALCOCO1, PCDH20, ZC3H14, COX11, CLDN9, H4C2, DYNLL1, STMN1, HOXD4, H4C13, HEXIM2,
GNE, FAM50B, ATPSCKMT, H4C16, HSPA1B, MXI1, HR, ABHD12, SP2, PNKD
